Gene set: AGO2
Species: Homo sapiens
Database: Harmonizome dataset CM4AI KOLF21J CRISPRi Gene Perturbation Atlas
Description: argonaute RISC catalytic component 2. This gene encodes a member of the Argonaute family of proteins which play a role in RNA interference. The encoded protein is highly basic, and contains a PAZ domain and a PIWI domain. It may interact with dicer1 and play a role in short-interfering-RNA-mediated gene silencing. Multiple transcript variants encoding different isoforms have been found for this gene. [provided by RefSeq, Sep 2009] (NCBI Entrez Gene Database, 27161)
Set type: gene perturbation
Association: gene-gene perturbation associations by differential expression of gene A following perturbation of gene B
Measurement: gene expression by RNA-seq

Increased expression (286):
PCDHA3, FGF20, CD177, SELPLG, HUS1B, PCDHGA2, VWA3A, SHOX, SLC4A1, OR2A12, HBA2, TNFRSF9, PNMA6F, SLC6A1, RLBP1, CARD18, TRPM8, BTNL9, BIN2, NXPH3, SLC46A2, HTR4, CFB, RAX, MBLAC1,
LTB4R2, CHST5, SDSL, ASAH2, ISLR2, TMEM176A, GYPB, DIRAS3, OLIG1, SLC22A13, DDN, PAX2, HES7, RIMBP2, SSTR1, ADH1B, C19orf67, FAM221B, ADCYAP1, GPR35, STAP1, ZNF804A, NR4A3, KRTAP4-9, PRSS21,
HRG, SNAI2, CLEC2B, THEMIS, ITIH6, PAX8, PTGFR, TRPV5, BMP5, CACNG1, UBA7, HEPH, CRH, CAPS, LGALS4, UBE2NL, IFITM10, NANOS3, CFAP97D2, OR2T8, COL3A1, TMPRSS7, PPP2R2B, C15orf62, SLC22A8,
DLK1, SOAT2, PCDHGC3, LRRC73, MYH7, MYH4, MYMK, H2BW1, JAML, TMEM275, H1-6, SULT1B1, GBP4, UNC93A, YIPF7, ROPN1L, LRRC71, FAM186A, FOLR1, CD274, CD5, MYBPHL, MYO7B, RAET1G, FGD2,
IZUMO3, SCN2B, OR2Z1, RNF17, ACR, OVOL3, ZNF575, OR2AT4, ANXA13, MAG, NXPE1, IRF5, CLDN2, ACOT4, OR2A1, NANOS2, ZPLD1, TFAP2B, DLX3, TM4SF19, CRHBP, DBX2, EDN1, ANKRD33, OR3A1,
PRM2, S100A14, CCNA1, FAM151A, ACKR2, TRIM29, TOPAZ1, SERPINB7, GP1BB, TFAP2A, ITGA11, CCL27, HGFAC, HTR2A, C10orf105, LHX5, POU4F1, SLC38A3, CYBB, CLIC5, CARD9, AMER2, MB, GCNT3, KCNH3,
MSLN, WFDC5, APOC2, APOC4, C2CD4B, LMOD2, IGF2, ITGAM, SIRPG, ALLC, PIK3R6, PPY, PDK4, BTG4, PIH1D2, POTEF, FSHR, VMO1, FGF17, AQP7, HHLA2, ITPKA, LAMP3, CTAGE4, CYSLTR1,
ZNF91, SLC5A12, PRELP, MYH3, PODNL1, EGFLAM, GPR108, C1orf216, NDUFS4, TIMM8A, BCAS3, DPH5, GLIPR2, LINGO2, RRM2, CEP72, METAP1D, PSMG1, TANC1, RPUSD1, FBL, PEF1, TMEM129, APOA1, GOLGA6L10,
FXYD5, LRG1, CD22, SEC61A2, EYA1, DPH3, BNC1, ANGPTL8, CELA2A, ACTC1, ADRM1, PCDH18, CDH23, WRN, INTS6L, ARHGEF26, BACE2, MORC1, CMIP, SLK, ARB2A, MAU2, SRSF8, KLF5, KLHL1,
ERN2, CIART, H3C14, AKTIP, TRPA1, CREBRF, PAG1, SBK2, PFKFB1, ZNF114, FHIP1A, PITPNC1, ADD2, SBF2, MVB12A, ME3, UQCC1, TWF1, HDHD5, SCO1, GNL3, WASF2, ST8SIA6, RASEF, TCEAL4,
THOC6, LYST, SLC66A2, PTPN13, ALPL, PLAA, CENPF, TTF2, CYP11A1, ACSBG1, ABCE1, ZNF223, ADNP2, DERA, MEX3B, VANGL2, GTPBP10, LRRC39, SLC30A3, TNFRSF12A, SLC38A9, SAV1, PGPEP1, CIC, SLC22A3,
PPFIA4, POLR2B, CACNG8, NAV2, ZC3H12B, DAAM2, BOD1, OSTM1, ATAT1, PDHX, NAPEPLD

Decreased expression (116):
- PVALEF (parvalbumin like EF-hand containing)
- SLC6A11 (solute carrier family 6 member 11)
- TICAM1 (TIR domain containing adaptor molecule 1)
- IL11RA (interleukin 11 receptor subunit alpha)
- GPR68 (G protein-coupled receptor 68)
- GDPD4 (glycerophosphodiester phosphodiesterase domain containing 4)
- AGO2 (argonaute RISC catalytic component 2)
- TMC3 (transmembrane channel like 3)
- CAPN9 (calpain 9)
- AVP (arginine vasopressin)
- HEY1 (hes related family bHLH transcription factor with YRPW motif 1)
- IMPG1 (interphotoreceptor matrix proteoglycan 1)
- THSD1 (thrombospondin type 1 domain containing 1)
- HIC1 (HIC ZBTB transcriptional repressor 1)
- FXYD3 (FXYD domain containing ion transport regulator 3)
- SDR16C5 (short chain dehydrogenase/reductase family 16C member 5)
- IL16 (interleukin 16)
- ZAR1L (zygote arrest 1 like)
- CYP2C19 (cytochrome P450 family 2 subfamily C member 19)
- TIMD4 (T cell immunoglobulin and mucin domain containing 4)
- SP100 (SP100 nuclear body protein)
- ABCA10 (ATP binding cassette subfamily A member 10)
- HSD17B14 (hydroxysteroid 17-beta dehydrogenase 14)
- USP26 (ubiquitin specific peptidase 26)
- SYT5 (synaptotagmin 5)
- CTRB1 (chymotrypsinogen B1)
- VEGFD (vascular endothelial growth factor D)
- THBD (thrombomodulin)
- ADRA2B (adrenoceptor alpha 2B)
- SLC23A3 (solute carrier family 23 member 3)
- LYL1 (LYL1 basic helix-loop-helix family member)
- BAHCC1 (BAH domain and coiled-coil containing 1)
- SQOR (sulfide quinone oxidoreductase)
- THPO (thrombopoietin)
- GOLGA6C (golgin A6 family member C)
- KLF2 (KLF transcription factor 2)
- PCDHGA9 (protocadherin gamma subfamily A, 9)
- CASQ1 (calsequestrin 1)
- FAM3B (FAM3 metabolism regulating signaling molecule B)
- SLC9B1 (solute carrier family 9 member B1)
- ZNF19 (zinc finger protein 19)
- TRAM2 (translocation associated membrane protein 2)
- CHEK1 (checkpoint kinase 1)
- RPGRIP1 (RPGR interacting protein 1)
- RP1L1 (RP1 like 1)
- NGFR (nerve growth factor receptor)
- ERVH48-1 (endogenous retrovirus group 48 member 1, envelope)
- N4BP2 (NEDD4 binding protein 2)
- YME1L1 (YME1 like 1 ATPase)
- ANKRD31 (ankyrin repeat domain 31)
- GCNA (germ cell nuclear acidic peptidase)
- RPL12 (ribosomal protein L12)
- PSMC3IP (PSMC3 interacting protein)
- ST3GAL5 (ST3 beta-galactoside alpha-2,3-sialyltransferase 5)
- FAXDC2 (fatty acid hydroxylase domain containing 2)
- GLYATL2 (glycine-N-acyltransferase like 2)
- BLMH (bleomycin hydrolase)
- FARSB (phenylalanyl-tRNA synthetase subunit beta)
- NDUFA11 (NADH:ubiquinone oxidoreductase subunit A11)
- PIERCE2 (piercer of microtubule wall 2)
- TEKT3 (tektin 3)
- ZXDB (zinc finger X-linked duplicated B)
- PGBD4 (piggyBac transposable element derived 4)
- LEKR1 (leucine, glutamate and lysine rich 1)
- TNS1-AS1 (TNS1 antisense RNA 1)
- PLXDC1 (plexin domain containing 1)
- EIF1 (eukaryotic translation initiation factor 1)
- ZSCAN20 (zinc finger and SCAN domain containing 20)
- SOCS4 (suppressor of cytokine signaling 4)
- ZSCAN2 (zinc finger and SCAN domain containing 2)
- FCGRT (Fc gamma receptor and transporter)
- IZUMO2 (IZUMO family member 2)
- SKIDA1 (SKI/DACH domain containing 1)
- RUFY1 (RUN and FYVE domain containing 1)
- GPKOW (G-patch domain and KOW motifs)
- GMCL1 (germ cell-less 1, spermatogenesis associated)
- ALDH1L1 (aldehyde dehydrogenase 1 family member L1)
- MASP2 (MBL associated serine protease 2)
- H4C13 (H4 clustered histone 13)
- LRRC41 (leucine rich repeat containing 41)
- UBE2S (ubiquitin conjugating enzyme E2 S)
- CENPA (centromere protein A)
- GET3 (guided entry of tail-anchored proteins factor 3, ATPase)
- TIPIN (TIMELESS interacting protein)
- PYGB (glycogen phosphorylase B)
- STX19 (syntaxin 19)
- GUK1 (guanylate kinase 1)
- FAM161B (FAM161 centrosomal protein B)
- C12orf42 (chromosome 12 open reading frame 42)
- PROS1 (protein S)
- PLPP3 (phospholipid phosphatase 3)
- S1PR1 (sphingosine-1-phosphate receptor 1)
- BRD9 (bromodomain containing 9)
- KCNJ3 (potassium inwardly rectifying channel subfamily J member 3)
- CREG2 (cellular repressor of E1A stimulated genes 2)
- IP6K1 (inositol hexakisphosphate kinase 1)
- RELA (RELA proto-oncogene, NF-kB subunit)
- PCYOX1 (prenylcysteine oxidase 1)
- VDAC1 (voltage dependent anion channel 1)
- CCDC68 (coiled-coil domain containing 68)
- CCM2 (CCM2 scaffold protein)
- LYPD6 (LY6/PLAUR domain containing 6)
- ARFGEF3 (ARFGEF family member 3)
- BAG3 (BAG cochaperone 3)
- TIPRL (TOR signaling pathway regulator)
- RPS3 (ribosomal protein S3)
- ZNF551 (zinc finger protein 551)
- ZNF77 (zinc finger protein 77)
- RCOR2 (REST corepressor 2)
- HYAL2 (hyaluronidase 2)
- APEX1 (apurinic/apyrimidinic endodeoxyribonuclease 1)
- ITCH (itchy E3 ubiquitin protein ligase)
- AK8 (adenylate kinase 8)
- SEPTIN9 (septin 9)
- DNAJC8 (DnaJ heat shock protein family (Hsp40) member C8)
- GUF1 (GTP binding elongation factor GUF1)
